Organism: Homo sapiens
Source: Enrichr library LINCS L1000 Chem Pert
Set type: genes differentially expressed after treatment with a drug or compound
Resource: https://clue.io/

Up-regulated or higher (54):
A2M, ACP3, AKAP8L, ALDH5A1, APLP2, ARG2, ASNS, ASPN, BSG, CCND2, CDKN1C, CFD, COCH, CPM, CXADR, CXCL10, CXCL14, CXCL9, DMTF1, DNAJC12, DPT, EMP3, EPHA3, FASTKD5, FECH,
FLRT2, FRZB, G0S2, IGF1, ITM2A, JAG1, KLHL9, KRT14, KRT5, KRT6B, MATN2, MMP9, MYO1D, NDN, NDRG1, NKX2-2, OLFM4, PCOLCE2, RGS5, RPL39L, SC5D, SFN, SLC16A1, SLC26A2, STEAP1,
STOM, TGFB1, TSC22D1, TUSC3

Down-regulated or lower (37):
GPRC5A IER5 CHN1 KRT81 PDE10A PLAC8 SLC38A1 HSP90B1 AZGP1 ABCC5 ARID5B BID APPBP2 SPOCK2 TUBA4A FABP6 HNMT TPCN1 S100P KRT7 EMX2 PALLD NUP62 TBC1D31 TRIL
FZD2 PTGES NRCAM SNAP25 CD55 C2CD5 CEMIP IGFBP4 TPM4 TRIB2 TDO2 EPAS1

Gene set: LJP006 HS578T 3H-BMS-345541-0.37
